# Cell-essential genes in K-562

Organism: Homo sapiens
Source: BioGRID ORCS
Library: GECKO v2 (CRISPRn, knockout, Cas9)
Format: Pool, negative selection
Genes scored: 11632
Analysis: BAGEL
Hit criterion: Score.1 (Bayes Factor) > 0.0
Study: Liu J (2019), PMID 31316073

Genes with a Scaled Bayesian Factor (BF) greater than 0 were identified as fitness genes (hits) for this cell line in this CRISPR screen. A cutoff threshold for gene hit identification was set to a false discovery rate (FDR) of 0.01. An SpCas9-based human mono-cistronic library was used.

Hits (1614):
PSMB5, SCD, RAD9A, GATA1, CAD, AP2S1, PELO, PTPMT1, SFPQ, KLHL22, ATP6AP1, NDOR1, BRF1, CENPM, NFYC, CDC45, LIPT1, PTPN11, IARS2, FBL, SEC61A1, NAA30, PES1, AIFM3, MRPS21,
HMGN2, NPAT, NUMA1, THAP7, CDS2, CDC23, RPL13A, RPA3, SRSF10, MED14, RPL9, RAB36, REXO2, P2RX6, RANBP1, PSMD8, HUS1, DUT, CENPW, POLE2, MRPS16, SCARF2, TUBGCP4, AP2A1, MED8,
FPGS, HAUS4, UBE2I, DHX35, MAX, RPL10, RBM39, NOP58, POLR1F, SCAP, RRM2, ZDHHC8, WDR82, COL6A1, EIF2B2, PAXIP1, GFER, AURKA, INPPL1, PTMA, COMT, CYP4F2, LARS2, MRPL17, ABL1,
TINF2, DNM1L, DARS1, TAF5L, WDR1, GNB1L, ESPL1, RNPS1, DDX46, UFD1, TEN1, LAMC3, SLC7A6OS, URB1, NAE1, SMC3, GTF3C4, MIS12, TBP, WDR18, AIF1L, VMA22, CARS2, WDR55, NAA25,
CENPE, GNL2, ALG11, NFS1, CDCA8, POLD2, GAR1, SDF2L1, LETM1, MAPK1, LMO2, CTNNBL1, SLC7A4, EIF5, MRPL33, KNL1, RRP9, YPEL1, MRPL42, CYB5B, DHDDS, MRPL10, MAD2L2, TIMM50, GINS1,
SGMS1, MAT2A, STAG2, SLC16A1, MED19, MED21, RPL38, RBBP4, GPN2, ESS2, H2AC20, MYB, MRPS30, ZSWIM8, ATP6AP2, RPL7, OAZ1, POLR3B, ECT2, DARS2, PPP1CB, AFG2A, MCM6, RPL34, NAA20,
CDIPT, MRPL3, WASF2, ATP5PB, MRPS22, CMIP, HAUS3, CHKA, PCF11, RNMT, CENPN, RIF1, RTF2, SOD1, NOP10, DCAF13, SLC44A4, UBE3D, SF3B4, VMA12, COMMD3, GTF2A2, ARVCF, PSMC4, ANKLE2,
RTEL1, ASH2L, RPL37, PPP1R10, HSPA5, MRPS23, EIF4G1, POLD3, ARMC7, PDRG1, SMC6, RTL10, MDC1, FAM78A, THAP1, COX5A, CDK12, MRPL39, RNF113A, SETDB1, RPL7A, MRPS28, NOL12, YY1, PRPF18,
ABCB7, COASY, SP2, HSCB, NDUFS5, IDH3A, CAB39, STN1, GLRX3, PGS1, SRP54, CUL1, TAFAZZIN, SMARCB1, TPI1, MRPL21, EMC1, AK3, PET117, MYBL2, TBCC, ELAVL1, NMNAT1, MRPS11, IMPDH2,
KAT5, POLR1E, DDX28, SDHD, NCAPG, MRPS6, PNPT1, RAB7A, COX6C, NOB1, SOS1, GET3, EFR3A, MRPL40, FKBPL, AHCYL1, KEAP1, PFDN5, MNT, BCAS2, VPS51, TADA1, MRPL36, TRAPPC11, CABIN1,
CENPL, RBM18, SUPT16H, DAP3, RPS27A, RPL31, INTS10, BCS1L, RSL1D1, NARS2, METTL17, MTPAP, PBX2, NDUFS2, RPS25, MED15, RPUSD3, SPDL1, MRPS2, HSP90AB1, ELP6, TBX1, NELFCD, NSUN4, CHCHD1,
SNRPC, TARS2, SMCHD1, CMAS, UBE2J2, INTS15, FDPS, KIF4A, TRAPPC4, MRPL13, EARS2, RBBP5, SCO2, NUP62, KRT14, METTL5, ZFPM1, ARGLU1, SPOP, SERPIND1, EIF3K, NSMCE1, YBEY, AAGAB, PSMD7,
NOL8, CBFA2T3, CXCR6, GLE1, DDX59, BORA, CDC25A, BRD4, RPUSD4, NRF1, SLC35A1, DDX6, WDR91, SYPL2, LSM4, MTA2, DERL1, RMP24, ZNHIT6, ZRSR2, GAB2, AFG3L2, FIBCD1, PRPF6, NDUFAF3,
NEDD1, COQ2, ATP1B3, XRN1, SNRPB, PPIL1, RBFA, SMC5, EXOSC5, CAPZB, SEPTIN5, PSMB6, PDCD11, WSB1, ATP6V1G1, MBTD1, MED31, ZNF486, ACTR6, NDUFS8, TUBA1B, APEX2, TAF13, MMACHC, BDP1,
LSM3, COPE, HYOU1, ATL2, DCPS, DAXX, CIBAR2, TUBE1, BCLAF1, LIAS, TOP3B, SNF8, PFDN6, GATAD2A, RPRD1B, TXNRD2, AIRIM, SP3, PTTG1, COX7B, NDUFAF7, YTHDF2, SNUPN, LIPT2, STAT5B,
USP18, RPRD2, CDC7, PPIE, SNIP1, UQCRQ, PRPH2, PPCDC, KMT2B, SLC25A26, B4GALT2, PRPF39, HTRA2, MED23, MIS18A, OSBP, COG3, DPH6, NUBP1, CCNL2, NEMF, ELP5, TMED2, ISCA2, ATP6V1B2,
SMG7, EIF4A1, BARD1, TFAP4, RNASEK, DDX24, PNO1, VPS29, MFAP1, CCDC116, TRIM28, MRPL51, ATPAF2, PEDS1, STRAP, UBE2S, KLHDC3, SSRP1, MRPL44, TSR2, CSTF3, KHDRBS1, DHX38, FCF1, RSPH6A,
MRPS7, CCNC, FBXO24, BCL2L1, RNF168, AP3B1, SDHA, TRAPPC8, SRSF11, RHOA, SNAPC5, DRC5, RBM25, KLF17, MED13L, COG4, LSM10, DYNC1H1, DLD, KPTN, RPAP3, MRPL16, GNAZ, SLC31A1, RABGGTA,
CRTC1, MRPL23, FTCD, POP7, SMARCD1, LSP1, TANGO2, DNAJC17, ZNF830, TSEN34, PEF1, PTCD3, NSL1, ELP2, TSG101, NIPBL, LINC03040, MRPS18A, ANAPC15, CCND3, SLTM, IPMK, CCDC32, LARP7, MMGT1,
TRAIP, HAUS8, ZNF335, SLC25A3, RTN4R, MAP4, CHD4, ORC5, INCENP, MPV17L2, COPS5, ELOF1, PPP1R18, YME1L1, AARS2, VPS4A, NUP153, THOC1, VPS18, CATSPER1, DDX3X, SDHB, CRLS1, NCAPG2, CDC25B,
EIF2B4, DENND1A, TSEN2, DCP2, DDX19A, TMA16, SUDS3, TAF8, HEXIM1, SNAP23, RRP36, MED4, POLR3E, ATP6V0D1, PPP4R2, ZNF280B, C19orf53, ATF4, TULP2, PPP2R3C, DESI2, TCOF1, BTD, MRPL49, DMTF1,
ACTR3, SLC20A1, PPP1R35, CRKL, SAP30BP, EWSR1, PCBP1, ANAPC10, MTIF2, PSMG4, ERAL1, MIPEP, NUCLEOLIN, TEFM, GPR61, HGS, ARMH1, GSS, FEN1, WDHD1, ABCB9, SMNDC1, TULP1, RAB19, EED,
TIPIN, TUBB4B, EAPP, SLC25A19, WDR81, FDX1, DSN1, PSTK, CUL3, PRDX5, MRPS18B, TEDC1, MRPS31, GTF2H3, NEU1, PA2G4, MRM2, EIF3E, NDE1, CENPI, CWC22, INTS2, MZF1, CHD7, CSNK1A1,
INTS5, SNX27, CCDC47, TRAPPC10, PFAS, PQBP1, ARMCX6, TMEM94, SREK1, VPS54, SEC61G, SYNCRIP, SART1, MXRA7, WDR7, C6orf136, EXOC7, FXN, SHC1, TSFM, ZNF845, SKA1, UCKL1, ERBB3, AGPAT1,
PUS10, TFIP11, KCTD10, RPAP2, MCAT, PSORS1C1, XPO5, EIF3L, SHOC2, CARS1, UTP14A, THOC7, SCFD1, NFASC, DROSHA, CACNA1S, KDM2A, MAP2K3, E2F2, STIP1, PDXK, GNPNAT1, ENO1, SRFBP1, SNRNP40,
PFDN1, TFPT, TEDC2, GLS2, SETD1A, H2BC21, KDELR2, C6orf163, ADIPOR2, RIOK1, PCBP2, ARPC3, RELA, ELANE, MRPL30, DDX42, SRP14, METTL1, PRPF40A, SRSF6, ANAPC13, MRPL47, MVB12A, TMEM164, ANKRD7,
SLC35H1, RTF1, SAMD4B, DPH3, PIEZO1, GPATCH1, GPC5, DOCK6, HIRA, SUPT7L, MGAT2, RAB10, MRPL19, DLL1, MRPL22, NRDE2, USP14, TMX2, CD22, NANOG, METTL14, GTF2I, YEATS4, STIL, DYNLL1,
PISD, TEX46, FDXR, TRIP13, RCC1L, CEP97, ATP1A1, ANGPTL8, NSMCE2, PNN, CASQ1, H1-4, RBM42, DGKZ, CENPH, RNF34, EIF2AK1, TRIM27, LPAR2, DNAJC2, PCM1, PHF19, USP10, ZNF682, GLTP,
RC3H1, ABCA2, ANKRD24, REV3L, TADA2B, MED1, SSBP3, BMS1, ASF1A, MAU2, EBNA1BP2, GSTM2, MTHFD1, ZFR, NCAPH, CPNE5, CHD2, DHRS3, FOSL2, MED9, GTPBP8, CA5A, UBE2G2, NDUFB10, TSPAN15,
ZNF503, ELF5, SCARB1, EMC7, SAMHD1, POLH, CDC34, BRD9, SP1, FLNC, CCNB2, MATN1, COX4I2, TTN, CD74, IPO7, TEKT2, EPN1, FOXRED1, KANSL2, NDUFB2, CETP, PAF1, DHX30, HARS2,
CDK2, LPCAT3, RREB1, RPL5, GOSR2, GABPB2, USP54, CUL2, ZNF282, DXO, H1-2, HOXD10, ZNF808, SSB, M1AP, PHYHD1, SUMO2, AIRE, LHFPL4, EIF3H, MAP4K2, RAB41, PITRM1, SON, ZC3H4,
GFPT1, RNF146, WDR37, MRPL9, PPARA, CD37, H2BC7, ZSWIM1, ZNF684, RAB24, ISYNA1, ZNF280A, RABIF, DNAJC11, VDAC2, FAM32A, SESN2, SLC3A2, E4F1, RPS9, ELF2, TBC1D10A, FANCL, EEIG2, NPAS1,
BLOC1S2, EPC2, JMJD1C, SELENOW, ARL1, DNAJC21, COCH, CCRL2, SIN3B, SBDS, EIF1AX, GATAD2B, COX7C, CCDC3, ZEB2, EEFSEC, SDC3, IL1A, FHL3, DAPK2, AP2M1, POLR2F, H2AZ1, NDUFB8, CLEC16A,
TAMM41, EIF2AK4, EXOSC10, LRRC70, STK39, EPOR, NARF, WNT11, GPATCH3, ALDH18A1, CHMP4B, MRPL24, TFAP2B, CTC1, PDE4A, MRPL41, CXXC1, SRRD, GALNS, MARCHF6, RPTOR, MED25, CCDC117, MRPL35, DHX29,
SNX33, ETHE1, TAF6L, SLC22A17, IREB2, RFX5, BRAF, BCL3, TADA3, MYCBPAP, POT1, MRPS35, UBA3, ZCCHC9, TRIM56, PPIL4, DNAJC4, PIM1, TTLL9, SLC25A1, NPC1, BRIP1, MAPK8, TCFL5, PAPOLA,
RNF11, SYT14, GABPB1, PDCD2, DRC8, PHAX, GARIN5A, PTGR2, BAZ2A, CLPSL1, MICB, CTDSPL2, TRA2B, DHRS7B, CSPG4, MYLIP, UBXN2A, SF3A1, MAP7, EHMT2, ANKZF1, EDF1, CD164L2, ASB10, MACROH2A2,
THG1L, TMEM248, ELP1, ZBTB7A, SRCAP, NODAL, UTP3, DEPDC5, UTP18, SYTL1, KHSRP, CTU2, RAD51, TNNI3, STAM, GARS1, EXOSC9, GPKOW, HEMK2, DNAAF3, BRIX1, DUSP12, ZBTB14, RFC3, TPCN2,
MRPS18C, MAN1C1, YBX1, C1QBP, COXFA4, SLC8B1, EFNB3, PSMD2, PRUNE1, GNAI2, CEP85, MYT1L, MRPL20, MOCS3, MED16, NPAS2, SLC7A5, TAF5, WDR87, GMEB1, SDHAF2, HAPLN1, CEP120, SLC45A1, ELP3,
TMEM26, IGSF6, TLCD3B, ENY2, FBXO28, H2AC12, KCNH2, IZUMO4, TAF12, SLC27A5, POLE, NDUFB9, LDB1, SSUH2, FKBP8, CAPN11, NPM1, KLF16, GCC1, KCNQ2, PLCB3, HMGCS1, PPP2R5B, HSPA12B, IPO9,
EP400, LZTS2, ZP3, KLK5, KLHL26, RNASEH2B, PKM, DPH1, NFE2, IQGAP3, UNC45A, LENG1, CTCF, IQGAP2, FIS1, TCN2, ALOX5, ADK, GNL1, ZNF469, ASCL1, NR2C2, TAF4B, VPS53, PRPF3,
HID1, BCKDK, RIMKLB, CATSPERT, HLA-F, NMBR, ZMIZ1, ADAMTSL4, RPN1, CWC25, ZC3H18, TERB2, CEP57, TCF12, CDK8, DDR1, RAB6A, TAF11, SHLD2, EXOSC1, KEL, EPHB4, ZBTB32, WAC, MNAT1,
POLE3, TSC2, TMEM178A, PLXNB2, TFB1M, SASS6, LHX2, MARCHF9, GRB2, TBX21, METTL27, JPH3, P2RX3, NCOA1, ZNF592, NUP54, MED26, CACNG7, NDUFAF4, RRP7A, SMO, PIM2, USB1, TNK2, TNFRSF18,
CCN4, PKN3, TAF2, ZBTB45, DDX54, USP49, ZNF318, IL1RAP, ZCCHC7, DENND4A, GABRD, TFB2M, SHQ1, DAGLA, FOXF2, PPP1R37, SEPHS2, GEN1, MAZ, PLAAT5, SERPINB1, GSDMD, CFAP210, SCNN1D, CBLL1,
DOT1L, RTL9, E2F3, GLMN, CENPF, ANAPC7, SMARCC2, ATP5PD, SH2D5, MED10, SYNGAP1, NGFR, DNPH1, LCTL, ZNF578, PPP1CA, ACSL3, RAB5C, WNT2B, TMEM179B, KIF2C, KLK6, RNF181, MTPN, KPNA2,
ECT2L, NECAB2, CWF19L1, PPIG, TMEM41B, ATP6V1H, SP7, ITGB7, KIF17, SLC25A34, DAPK3, ASH1L, IQUB, CMTR2, ZNF408, SV2A, B3GAT3, ITGA5, GOT2, MAP3K11, LDHAL6B, RBM27, FTH1, BAG6, HSDL1,
CLHC1, SH3YL1, AASDHPPT, RND3, LCAT, PARS2, TNFRSF1B, HLA-E, ADAMTSL3, PPM1N, PPIH, BOP1, RUSF1, USP22, MYL2, LIPH, PLAU, AP1S1, UQCRC2, GEMIN2, STK38, SPTBN1, ZHX3, TRIM4, MEIS3,
GTF2E2, GOLGA2, EIF4E, SCO1, FLVCR1, TOPBP1, GP5, MSMB, ZNF584, SMG6, DPEP2, NDUFS6, TBXAS1, EXOC8, ZBTB17, TRMT6, LIN52, TIGD5, TTLL2, RTTN, NENF, CDK2AP1, SMAD4, OIT3, VSTM2L,
TSR3, HECTD3, FAM117A, SFSWAP, EIF2D, PPP1R13L, ECHDC2, ZNF358, RESF1, RIN1, RPF1, ARID5A, CNNM3, XKR3, RPS14, YPEL4, PIP, ZFX, INHBE, ATG16L2, PPP1R21, KDM8, HPCA, TFAP2E, KLB,
PPP1R14C, MICAL3, TRNT1, TMX1, DAZAP1, IGIP, ZBTB3, PFN2, PLOD3, FUCA1, TREM2, FAM187B, RIPK4, COQ6, PPRC1, CDC40, CBFA2T2, HASPIN, NUP43, CLPX, PBLD, B3GAT2, IFFO2, TEX9, COQ9,
SLC6A20, DUS3L, NDUFS3, KAT7, XRCC2, SACK1H, ZZZ3, SRP72, MBD6, HEATR3, CORIN, FNBP4, NDUFV1, PGRMC2, ZNF416, MORC3, SLC35B2, SENP6, PRORP, CFAP107, CSDE1, CAMK1, RMND1, SPPL3, XPO4,
NKAIN3, NDUFS4, TRMT10C, MYL3, YIF1A, DDI2, KLHL29, TMPRSS11D, MAPRE1, RRAS, MRPL1, FAM50A, ATP2B1, LRRC2, FANCD2, UVRAG, PEX26, KIF20B, EHBP1L1, MINDY1, GTF2A1, PORCN, TMED5, CENPQ, AK8,
SMARCA5, WARS2, RARS1, PDS5A, MICOS10, ANKRD42, UBE2E1, RTBDN, CA11, COL17A1, SAFB2, SYVN1, CNOT1, PIK3R2, SURF1, SLC25A41, USP7, RHOBTB1, IK, EML2, GCLC, EPM2AIP1, WWOX, ARHGEF37, PEX7,
STX4, HNRNPR, ST7, PDE1B, PSD2, COX20, ANO9, LIPE, CIT, MIGA2, CTRC, ZHX1, SCUBE1, SPATS2, DSCC1, MSI1, NAT16, PRMT6, SOCS5, MMP16, PEX10, ZFP37, ALG3, MAPK3, SCMH1,
CRISP2, TSPAN1, REPIN1, PIN4, MIB2, RASGEF1A, CLTB, PIAS1, TECR, FRS3, LINGO4, POR, CYB5R3, ZNF732, POLR1D, PLA2G5, POLE4, DNAJC19, THAP5, NUFIP1, PDHA2, FAM178B, MTRES1, SLC2A1, PTK6,
CYB561D1, DENND2C, MRM3, HTRA3, FAAH, OXCT2, RABEPK, H1-5, MAP1A, CLTCL1, C8orf33, CLEC17A, NOPCHAP1, APC2, DTD2, NDUFS1, TAF1C, PSPC1, SSBP1, ARHGAP33, CERS2, TMEM167B, SPNS1, TMEM39B, KANSL1,
VCPIP1, GNG4, ACSL4, CZIB, ALPL, PTPN7, UBE2A, ZNF558, MTMR14, BIN1, EIF4G2, ICAM4, B2M, NHLRC2, SLC14A2, TRIM37, THAP11, METTL3, NHSL3, NDUFB3, SRPRB, CKS1B, CCDC88B, AGPAT3, PRDX6,
NDUFA10, CXorf38, TCEA1, UCK2, LIG1, LGALSL, PYURF, GARIN1A, FIRRM, PPT2, NKX6-3, CYP4X1, LRRN4CL, SH3BGR, EVX2, MUC6, GTPBP10, CS, WFDC1, TMEM234, EDAR, MSR1, MRPL48, SPMIP6, CAMKK2,
SPATA2, ASAP3, RFNG, CARD14, IRF2, CAPN2, DHX36, GNL3L, SET, ZFYVE28, HNRNPH1, RBM22, FAM180A, BMPR2, FGF17, KPNA5, SEL1L, SCYL1, ZNF341, OPTC, CCR3, MVD, MMP15, UBE2Z, TMBIM1,
DCAF12, MED6, PROCR, INO80E, TMEM37, CACNG8, NXPH3, TIMMDC1, H3C2, GLI2, ZNF76, ATP2C2, FAM20B, MAT1A, PLCB1, ZNF586, FSAF1, KCTD13, TRIM14, IQSEC1, CACNA1B, TRIT1, COQ5, EMC4, CNPY2,
C8orf34, BRINP1, RALYL, METAP1D, ARID4A, TRIM62, C1QC, KANK2, GORASP1, ELP4, NDP, CRP, DACT3, EGLN2, ALDH2, CD300LD, NOM1, ST3GAL3, STX5, SLC12A5, KLC2, RHOXF1, CRLF1, PAG1, NCAPD2,
PAOX, SMARCD2, MYH10, SDCBP, NPR2, ZSCAN16, CD19, FAM163A, FSIP1, CCDC12, C6orf132, ATXN1, PHF7, PDE9A, TRIP12, CSRNP1, MATCAP1, TMEM8B, CCSER1, TRERF1, PRODH, SEMA4F, FGD2, TAFA3, RIT1,
PRAME, ATF3, ALG13, TMEM41A, TTC5, GZF1, USP37, RBM23, PPP1R12A, GRSF1, SELE, STX6, VPS26A, FABP3, RCN3, ACTR1B, ZNF616, AP2B1, LTV1, SBK1, RCOR2, PPM1H, OSGIN1, TMEM147, NDUFAB1,
KDM5C, RAB3C, CALCOCO2, ZBTB7C, POLN, CTRL, ALKBH6, KIN, PCGF2, CWF19L2, RBMS2, SLC25A24, SLC6A19, NUCB1, EMILIN1, XRCC1, BRSK1, ATAT1, NCR3, ACAP3, FRYL, NOTCH4, KLK2, WDR36, KCNC4,
PTPN1, ASF1B, KCNQ4, EMC3, IGHMBP2, DCLRE1B, CLEC4M, C16orf46, KIF20A, SPAG4, BMPR1B, PWWP3A, TMEM161A, GADD45A, ORM1, GSTP1, RILPL1, PROKR1, TSTD1, PKP4, UBXN1, TMEM201, EXOC3, CAV1, FBLN7,
AATF, LIX1L, LEMD2, HNRNPUL2, TUBA8, ATIC, NR2C2AP, HCCS, ACTR8, MAP3K4, GMFG, PADI2, SH3RF2, MAP2K1

Cells: K-562 (Chronic Myeloid Leukemia Cell Line)
Setup: Timecourse, 4 Weeks
Phenotype: cell proliferation
